Organism: Homo sapiens
Source: Enrichr library LINCS L1000 Chem Pert
Set type: genes differentially expressed after treatment with a drug or compound
Resource: https://clue.io/

Up-regulated or higher (100):
AAK1, ACKR4, ACTL8, ADCY2, ADCYAP1, ADH5, AKR1B1, ALDH7A1, ALDOB, ALG12, ALPG, AMDHD2, ANP32A, AP2S1, APOE, ARHGAP33, ARHGAP35, ARHGEF3, ASRGL1, ATP2B1, BEND5, C11orf71, C2CD5, C5, CAMSAP1,
CBLL1, CCDC30, CCL25, CD163, CD244, CD40, CDH3, CEP76, CEP85, COL8A2, CPD, CPED1, CPS1, CPSF7, CTBP2, CUL4B, CXCR5, DEFB1, DEGS1, DHRS12, DRD2, DYNC2LI1, EIF1AX, ERG, ESR1,
FBXL12, FERMT2, GABRA3, GAPDH, GRID2, GYS1, H3C11, HEMK1, HLA-C, HLA-DOA, HNF4G, HSD17B11, INF2, IRF5, ITGA4, JPT2, JUN, KCTD5, KIF2C, MAIP1, MNAT1, NOS3, NPAS2, NPBWR2, NPM1,
NPRL3, PHKB, PMP22, PRCP, PRDM16, PRKAG2, RRAGA, SLC5A6, SNCA, SOS2, SOX4, STX1A, STXBP2, TAF4, TAF6, TAX1BP1, TBC1D1, TCERG1, THAP11, TRIM13, UBE2C, UBQLN2, WASHC3, ZWINT, ZXDB

Down-regulated or lower (44):
- ATP5PO (ATP synthase peripheral stalk subunit OSCP)
- ST8SIA2 (ST8 alpha-N-acetyl-neuraminide alpha-2,8-sialyltransferase 2)
- ITCH (itchy E3 ubiquitin protein ligase)
- NALF2 (NALCN channel auxiliary factor 2)
- LAX1 (lymphocyte transmembrane adaptor 1)
- FPGS (folylpolyglutamate synthase)
- CLN3 (CLN3 lysosomal/endosomal transmembrane protein, battenin)
- LHX1 (LIM homeobox 1)
- CD81 (CD81 molecule)
- EED (embryonic ectoderm development)
- HSPA13 (heat shock protein family A (Hsp70) member 13)
- MELK (maternal embryonic leucine zipper kinase)
- CEND1 (cell cycle exit and neuronal differentiation 1)
- PNOC (prepronociceptin)
- DOCK6 (dedicator of cytokinesis 6)
- DNPH1 (2'-deoxynucleoside 5'-phosphate N-hydrolase 1)
- COL4A3 (collagen type IV alpha 3 chain)
- TCF7 (transcription factor 7)
- DPY19L2P2 (DPY19L2 pseudogene 2)
- CLNS1A (chloride nucleotide-sensitive channel 1A)
- ACTR5 (actin related protein 5)
- GYG2 (glycogenin 2)
- ADRA1A (adrenoceptor alpha 1A)
- SLC27A3 (solute carrier family 27 member 3)
- ANKRD12 (ankyrin repeat domain 12)
- IGF2R (insulin like growth factor 2 receptor)
- HNRNPL (heterogeneous nuclear ribonucleoprotein L)
- KNOP1 (lysine rich nucleolar protein 1)
- B3GALT1 (beta-1,3-galactosyltransferase 1)
- CNNM3 (cyclin and CBS domain divalent metal cation transport mediator 3)
- CYFIP1 (cytoplasmic FMR1 interacting protein 1)
- BATF (basic leucine zipper ATF-like transcription factor)
- ZNHIT2 (zinc finger HIT-type containing 2)
- PKP1 (plakophilin 1)
- CDK6 (cyclin dependent kinase 6)
- EP300 (EP300 lysine acetyltransferase)
- NTRK2 (neurotrophic receptor tyrosine kinase 2)
- ELOVL6 (ELOVL fatty acid elongase 6)
- CASP10 (caspase 10)
- PRKCI (protein kinase C iota)
- SEC22B (SEC22 homolog B, vesicle trafficking protein)
- CNOT4 (CCR4-NOT transcription complex subunit 4)
- LMF2 (lipase maturation factor 2)
- ZNF783 (zinc finger protein 783)

Set: CPC017 A549 6H-fccp-10.0
